Organism: Homo sapiens
Source: DSigDB
Evidence: expression signature from Connectivity Map microarrays

Down in HL60 cells (2):
- FN1 (fibronectin 1)
- RCC1 (regulator of chromosome condensation 1)

Up in HL60 cells (1):
CEL

Down in MCF7 cells (1):
- ZNF652 (zinc finger protein 652)

Up in MCF7 cells (1):
IFI6

Compound: mefenamic acid
